Gene list: LJP005 HT29 24H-NVP-BEZ235-3.33
Species: Homo sapiens
Database: Enrichr library LINCS L1000 Chem Pert
Set type: genes differentially expressed after treatment with a drug or compound
Resource: https://clue.io/

Up-regulated or higher (166):
ABCA1, ABCC3, ACTN1, ADIRF, AHNAK2, AHR, AMIGO2, ANKRD10, ANXA4, ASAH1, ATP9A, BNIP3L, C1RL, CAMK2N1, CAST, CCNG2, CD55, CD9, CDK19, CEP57, COLEC12, CTSA, CTSB, CTSH, CTSL,
CYFIP2, DEFB1, DEPP1, DHRS3, DKK3, DUSP6, EDN1, EFNA1, EIF4A2, EIF4B, ERBB2, ERBB3, ETHE1, ETV1, FAXDC2, FOXO4, GDF15, GOLGA8A, GOLGA8B, GOLGA8H, GPR137B, GRB7, GSN, GULP1, H2AC25,
H2AC6, HBP1, HEPH, HMGCL, HNMT, HOXA5, HSD17B11, IDS, IFI6, IGBP1, IRS2, ITGA3, ITGB4, ITPR3, KCNMA1, KCNN4, KLHL24, KRT23, LEPR, LEPROT, LETMD1, LGALS3, LGALS8, LXN, LYZ,
MAFF, MBNL2, MET, MGAT4B, MGLL, MLPH, MMP7, MTMR11, MVP, MXI1, N4BP2L2, NNMT, NOP53, NPIPA1, NT5E, NUPR1, ORAI3, P2RX4, PERP, PLCB1, PLK2, PLPP2, PLSCR4, PNRC1, POLD4,
POLR1D, PPL, PROM1, PROS1, PRUNE2, PSMB8, PTN, PTPRF, PYGB, QARS, RAB40B, RAP1GAP, RARRES1, RNASET2, RNF128, RPL14, RPL38, RPS11, RPS27L, RPS4Y1, RRAGC, RSRP1, S100P, SAT1, SEL1L3,
SEMA3C, SERPINB1, SLC1A1, SLC25A6, SLC35E2B, SLC38A2, SLC44A4, SLC67A1, SLPI, SMAD3, SNHG32, SORBS1, SOX9, SPATA20, SPP1, SRPX, ST6GALNAC2, STX1A, SYNM, TCFL5, TESC, TGIF1, TGM2, TM4SF1, TMEM135,
TMEM230, TMX4, TPP1, TRIM2, TSPAN1, VAT1, VDAC1, VEGFA, VPS13C, WDTC1, WIF1, YPEL5, ZKSCAN1, ZMYND8, ZNF83, ZNF91

Down-regulated or lower (145):
CIT, VRK1, HMGB2, NCAPH, SPAG5, DPT, TIMELESS, MCM5, RAD51, PSPH, MELK, AURKA, KIF11, MCM10, SORD, TK1, OIP5, MCM3, DNAJC9, CKS1B, PEA15, RAD51AP1, MCM4, KIF15, CHEK2,
PARP2, LBR, PSAT1, ORC6, CDKN3, MYCBP, PRC1, TACC3, CENPN, ASF1A, LIG1, POLA2, DHFR, ECT2, GRWD1, SUB1, YKT6, RACGAP1, THAP11, CENPU, GINS3, CDK1, CSE1L, RFC5, BTG3,
CCND2, SPC25, UBE2C, RFC3, PLK4, SUV39H1, CDC7, GINS2, CCNA2, DONSON, RRM1, PA2G4, PPIF, HSPA14, MAL, CENPE, NDC1, PAICS, TMPO, FOXM1, EZH2, DBF4, EXO1, PBK, MCM7,
TMEM97, CDK2, NUP98, CHEK1, RFC4, MCAM, AURKB, PLK1, HMGCS1, MYBL1, LMNB2, NEK2, RFWD3, ACAT2, MCM6, TPX2, NUSAP1, CDC25A, PEG10, ASF1B, ANP32E, ODC1, SHCBP1, DSCC1, PRIM1,
CDC6, HPRT1, TIPIN, CSRP2, DUT, FEN1, BARD1, GINS1, LTF, CSTA, SMC2, TRIP13, PRPS1, SDF2L1, H2AX, DTL, BIRC5, MIS18A, MYBL2, LMNB1, TMF1, POLD2, HAT1, NCAPG, CDCA3,
NAT1, ZWINT, TTK, TOP2A, CBX1, BUB1, DLGAP5, PHGDH, PCLAF, ATAD2, CDC45, KIF4A, RRM2, SKP2, TUBG1, MAD2L1, CDC42, MCM2, FANCI, SAP30
